CPC016 HEPG2 6H-strophantine octahydrate-10.0
Homo sapiens, Enrichr library LINCS L1000 Chem Pert

Set type: genes differentially expressed after treatment with a drug or compound
Resource: https://clue.io/

Up-regulated or higher (57):
- ABCD3 (ATP binding cassette subfamily D member 3)
- ACAP1 (ArfGAP with coiled-coil, ankyrin repeat and PH domains 1)
- ACVR2B (activin A receptor type 2B)
- ACVRL1 (activin A receptor like type 1)
- ADAMTS7 (ADAM metallopeptidase with thrombospondin type 1 motif 7)
- ADGRE5 (adhesion G protein-coupled receptor E5)
- AK2 (adenylate kinase 2)
- AMPD1 (adenosine monophosphate deaminase 1)
- ANGPTL2 (angiopoietin like 2)
- APOO (apolipoprotein O)
- AQP1 (aquaporin 1 (Colton blood group))
- ARID5B (AT-rich interaction domain 5B)
- ARRB2 (arrestin beta 2)
- ATP11A (ATPase phospholipid transporting 11A)
- ATXN10 (ataxin 10)
- BTF3P11 (basic transcription factor 3 pseudogene 11)
- C11orf71 (chromosome 11 open reading frame 71)
- CA14 (carbonic anhydrase 14)
- CA4 (carbonic anhydrase 4)
- CALU (calumenin)
- CARMIL1 (capping protein regulator and myosin 1 linker 1)
- CASC3 (CASC3 exon junction complex subunit)
- CCDC59 (coiled-coil domain containing 59)
- CCDC81 (coiled-coil domain containing 81)
- CHD8 (chromodomain helicase DNA binding protein 8)
- CNOT6 (CCR4-NOT transcription complex subunit 6)
- CRIPT (CXXC repeat containing interactor of PDZ3 domain)
- CYP3A43 (cytochrome P450 family 3 subfamily A member 43)
- DEXI (Dexi homolog)
- DNAJC9 (DnaJ heat shock protein family (Hsp40) member C9)
- EAF2 (ELL associated factor 2)
- ERLIN1 (ER lipid raft associated 1)
- F8 (coagulation factor VIII)
- FDFT1 (farnesyl-diphosphate farnesyltransferase 1)
- GBE1 (1,4-alpha-glucan branching enzyme 1)
- GTF2E2 (general transcription factor IIE subunit 2)
- H3C11 (H3 clustered histone 11)
- HCFC2 (host cell factor C2)
- HDAC6 (histone deacetylase 6)
- HEG1 (heart development protein with EGF like domains 1)
- HOMER2 (homer scaffold protein 2)
- IFT81 (intraflagellar transport 81)
- JPT2 (Jupiter microtubule associated homolog 2)
- KIF5C (kinesin family member 5C)
- NUP93 (nucleoporin 93)
- OGFOD2 (2-oxoglutarate and iron dependent oxygenase domain containing 2)
- PAX8 (paired box 8)
- PRCP (prolylcarboxypeptidase)
- PTGES (prostaglandin E synthase)
- SH3BP5 (SH3 domain binding protein 5)
- SLC5A6 (solute carrier family 5 member 6)
- SMYD3 (SET and MYND domain containing 3)
- TRAPPC11 (trafficking protein particle complex subunit 11)
- UBE3C (ubiquitin protein ligase E3C)
- UBQLN2 (ubiquilin 2)
- UTP14A (UTP14A small subunit processome component)
- ZNF862 (zinc finger protein 862)

Down-regulated or lower (68):
RARB, NPR2, GSAP, NR0B1, NBR1, SNHG20, MTHFD2, PIP, CORO1A, IL16, ERC2-IT1, CYLD, ZNF586, KCNJ12, CCDC25, PMPCA, PNLIPRP2, ITGB3, TCP10L, NPBWR2, BLOC1S1, GOLGA2, ASB4, NCR3, DLEC1,
MELK, HSPH1, EML3, DICER1, MLNR, KDM4A, IFT74, EIF5A, NR2F6, MAP2K2, IGHM, CLEC7A, RAB11FIP2, PMP22, ST3GAL6, RFC2, HAB1, H2BC8, ATF4, MTMR7, ID4, EPS8, INF2, KRIT1, AURKA,
RNF19A, DLGAP1, PIP4K2A, HFE, OCEL1, IL13RA1, ARPC2, IGFALS, MEIS3P1, PRR5, PDE4DIP, PGAM1, INPP1, MBNL1, IFI44L, TMEM161A, ITGA10, MYDGF
